# DS-437

Organism: Homo sapiens
Source: Harmonizome dataset LINCS L1000 CMAP Chemical Perturbation Consensus Signatures
Set type: small molecule perturbation
Association: gene-small molecule associations by differential expression of gene following small molecule perturbation
Measurement: gene expression by L1000 assay

Increased expression (2):
COPS7A E2F2

Decreased expression (3):
- MAMLD1 (mastermind like domain containing 1)
- BMP4 (bone morphogenetic protein 4)
- SNAP25 (synaptosome associated protein 25)
